Organism: Homo sapiens
Source: Harmonizome dataset LINCS L1000 CMAP Chemical Perturbation Consensus Signatures
Set type: small molecule perturbation
Association: gene-small molecule associations by differential expression of gene following small molecule perturbation
Measurement: gene expression by L1000 assay

Decreased expression (1):
PLA2G15

Gene set: SA-96835
